Gene list: TEAD4
Species: Homo sapiens
Database: Harmonizome dataset LINCS L1000 CMAP CRISPR Knockout Consensus Signatures
Description: TEA domain family member 4. This gene product is a member of the transcriptional enhancer factor (TEF) family of transcription factors, which contain the TEA/ATTS DNA-binding domain. It is preferentially expressed in the skeletal muscle, and binds to the M-CAT regulatory element found in promoters of muscle-specific genes to direct their gene expression. Alternatively spliced transcripts encoding distinct isoforms, some of which are translated through the use of a non-AUG (UUG) initiation codon, have been described for this gene. [provided by RefSeq, Jul 2008] (NCBI Entrez Gene Database, 7004)
Link: https://ncbi.nlm.nih.gov/gene/7004
Set type: gene perturbation
Association: gene-gene associations by differential expression of gene A following perturbation of gene B
Measurement: gene expression by L1000 assay

Increased expression (250):
FABP4, GNAS, CXCL8, MFAP5, USP7, MX1, G0S2, GOLGA8A, DHRS2, ACSL1, HSPA1A, IFI44L, IFI27, ISG15, PEG3, AKAP12, LGALS3BP, MX2, MGP, IRS2, ESR1, MYH10, C3, ASPN, MAFB,
IFIT1, EIF5A, LGALS13, CLEC11A, LMO2, VCAN, TNFRSF10B, CXCL1, IL6, TNFAIP3, ZNF91, ADH1B, SFRP1, OXTR, CCL20, OAS3, UCP2, TICAM1, LAMA2, BRD2, CYP4B1, COL15A1, FILIP1L, IFI44, RGS5,
IGF1, LRRFIP1, MPDZ, BCHE, BTG2, ELF1, ADIPOQ, CPVL, SNHG32, IFI6, TSPYL5, TENT5A, CD93, CCN2, ZMAT3, RBMS1, GUSBP3, ZKSCAN1, NR2F2, PLAT, FHL1, BCL6, C5AR1, THBS2, IL1B,
MKNK2, SLC43A3, IFI16, INSR, CD55, MS4A4A, MGLL, LHFPL6, BST2, SNAPC1, CHRDL1, XIC, CDV3, C7, SAMD4A, FZD6, SPARC, MBD1, IRS1, SRPX, HMOX1, JMJD6, EMP2, LIPG, SCGB2A2,
ABCA8, NPY1R, ELK3, SOBP, PIEZO2, PODXL, CD36, CLIC5, RRAGD, RAB11FIP1, XAF1, CRK, MECOM, CES1, NLGN4X, PSAP, SLC19A2, SCUBE2, ADGRG2, PLN, CASP2, DPT, CD14, CX3CR1, FCGR2A,
SYNM, LOC105375355, MSLN, MBD2, CEBPB, SELL, CD163, OAS2, KRT7, BEX1, PLXDC1, MYH11, JMJD1C, MOAP1, THBS4, MAGEA12, RUNX1, VWF, CUX1, IFRD2, ELOVL2, FRY, MED1, HBEGF, MVP,
LCP1, ANXA1, OAS1, ALDH1A2, LAMB1, BEX4, CEBPA, INAVA, CD302, LRIG1, MMP7, ARID4A, GOLGA8H, CLEC2B, ZFPM2, CDH2, TCIM, MCM2, TNNC1, AFF1, NAA15, GPX3, BBX, FLRT3, F13A1,
PRNP, MAP1LC3B, PDZD2, HEATR1, TNFSF10, TM9SF3, CCNA2, NFKBIA, FABP5, EIF2S3, PTGIS, DCN, TCN1, ECM2, RBM5, ITGA4, ADAMTSL3, AP1S2, HOMER1, SRSF5, COL14A1, NFAT5, ADGRF5, AKR1C2, KCTD12,
TPPP3, NEU1, ARHGEF3, TMEM260, MTUS1, SAMHD1, PNN, LYPD1, PLIN1, HTR2B, ACKR3, CDC42SE1, SRPX2, CEL, EIF6, MTDH, SFRP4, HOXC6, MTF2, CD99, SLIT2, MSX1, PIK3C2B, TSC22D2, CDH5,
RSL1D1, PLK3, GAS1, SLPI, TBC1D8, TFAP2C, GPC3, PLLP, DKK1, TRIM22, LMCD1, FYB1, NPIPB3, DDR2, FNDC3B, ABLIM1, STX16, ROBO1, RREB1, TIMM9, ITIH5, SLC2A10, PLAUR, SP100, FBLN5

Decreased expression (249):
SIRT3, MAP7, FGFR3, CHKB, JCHAIN, NUSAP1, CD9, SLC6A8, CXCL13, TPSAB1, LTF, CST7, GJA1, CHEK2, VCAM1, TMEM158, CXCL9, SLC27A2, PCK1, CA12, IDO1, RANBP1, SERPINI1, NDRG1, FST,
AKR7A3, ADAMDEC1, CHI3L1, OLFM4, APOBEC3B, BBOX1, APOBEC3G, SERPINE2, CLCA1, MMP12, EPHX2, IL2RG, CD8A, ARPP19, CPA3, LPAR1, RPS5, HMGB2, SLC16A1, ENO1, PKM, YWHAH, SUPV3L1, ZNF395, TRIB2,
HEPH, GLOD4, ZG16, SOX9, DHRS11, SMYD3, GLO1, MALL, PLPP3, ARNT2, DCXR, RBX1, RIMS3, UGT2B17, SLC17A3, YWHAQ, CD177, CEACAM1, GSTA1, CNN3, FABP1, EPHB2, SLC26A3, MMP9, PRODH,
KRT16, IL7, SPINT2, DNMT3A, GLUD1, BCL11A, MCM5, AKR7A2, UGT2A3, CRYM, HPGD, DNASE1L3, P3H2, ABCC4, ARHGAP22, CDH1, GMPR, USH1C, GALNT1, CRYL1, RALB, KRT6B, CETN2, KCNMA1, MICAL2,
GGT1, COG2, MS4A1, NPY, PPP1R3C, MAPK1, TTC38, FAM3C, SRD5A1, NLRP2, CHMP6, LTBP1, HSD11B2, DEFA4, SLC3A1, EAF2, ATXN10, XRCC6, CRLF1, ADI1, AURKA, HMGB3, NOX1, SSBP3, TIMM22,
PBLD, DCK, TTLL1, KRT5, EIF1AY, ANO3, FXYD2, ENPP2, MS4A12, FCRL2, SPINK4, BPGM, TMEM106C, ANPEP, BPI, CBY1, FBXO3, PRSS3, WFDC1, GBA3, MCM6, TMEM14A, ACOT7, MGAM, MXRA7,
SELENBP1, ACP3, FSCN1, A1CF, ADAM28, ARG1, CDK1, CXCL11, TMEM38B, APOM, NRXN2, VSNL1, COCH, CD19, GRAMD4, HMGN4, CALML3, MAT2B, GATM, GUCA2A, CD40, SDHAF3, LGALS3, PDCD10, BTNL8,
SLC17A4, LGR4, LGALS2, PSMD10, RHOB, SLC37A4, ALPL, PRG2, DDN, PMM1, HPCAL1, NNAT, RNF5, DCUN1D4, SRGN, DENND1B, TARP, H1-2, GAS2L1, ACO2, CHAC1, CBX1, SST, DRG1, GFAP,
AKAP7, SI, PTGDS, FXYD1, KRT6A, XCL1, ADIRF, NEK2, PRDX4, CHST2, SLC14A1, DDAH1, SPINK5, SLCO4C1, FGGY, CBR4, ALAS2, RACGAP1, KLF1, HTRA1, MSH2, NPR3, PPM1B, IMPA2, ADK,
PGGHG, ISYNA1, MEST, GAL, FCGBP, KDM5D, ATP8A1, CCNG2, CSRP3, INSIG1, HILPDA, WNT5B, PDE9A, TK1, TNFRSF4, TPST2, GZMA, NTS, ALG6, IKZF1, EPHB6, EIF3L, PI3, RPA3
